Organism: Mus musculus
Source: Enrichr library Drug Perturbations from GEO
Set type: genes differentially expressed after treatment with a drug or compound
Resource: http://www.ncbi.nlm.nih.gov/geo/

Up-regulated or higher (227):
0610005C13Rik Abca8a Abcb11 Abcb4 Abcg5 Acaa1b Acad11 Acadvl Agmat Agxt Ak2 Akr1c6 Alas1 Alb Aldh3a2 Amacr Ambp Aox3 Apcs Apoa1 Apoa2 Apoa4 Apob Apoc2 Apoc4
Apol9b Por Arrdc3 Ass1 Atp5mc3 BC094435 Bdh1 Bnip3 Bud31 C3 C6 C8a C8g C9 Cbr1 Ccl9 Ccnd1 Cdhr5 Cebpa Cfhr1 Cfi Cfl1 Clu Cnn3 Cox4i1
Cox6a1 Cox7a2 Cpn2 Cps1 Cpt1a Creb3l3 Csnk2b Cyp2a5 Cyp2c38 Cyp2d26 Cyp2e1 Cyp3a25 Cyp4a14 Dbp Ddt Depp1 Dhrs1 Dhrs4 Dnaja1 Gpt Dus1l Ech1 Eci2 Eef1a1 Ehhadh Lbp
Eif3g Eif5a Etfb Etnk2 F5 Fabp1 Fabp2 Fam25a Fdx1 Fgb Fgl1 Fmo5 Fn1 Gabarapl1 Gch1 Rgs16 Gjb1 Gjb2 Glud1 Gm10268 Gm12481 Gm12508 Gm13363 Gm16374 Gm4076
Gm5526 Gm5805 Gm8225 Gne Gpx1 Gsta1 Gsta4 Gstk1 Gstp1 Gstt2 Hamp Hc Hint1 Hnf4a Hp Hpd Hpn Hpx Hsd17b6 Dap Ifi27 Ifitm2 Igfbp2 Igfbp4 Iigp1
Inhca Iscu Itih3 Krt8 Lcat Lcn2 Ldha Lect2 Lims2 LOC630855 Lrg1 Mbl1 Mlf2 Mpc1 Msrb1 Mt1 Mtx1 Mup10 Mup7 Ndrg2 Ndufs8 Ndufv3 Nme2 Nr1d2 Nr1h4
Nsfl1c Nudt7 Oat Oaz1 Oaz1-ps P4hb Phyh Pik3ap1 Plcxd2 Pmpcb Pnpla7 Rbp4 Psenen Psmd8 Ptms Rarres2 Rcl1 Rdh9 Retreg1 Rnase4 Rpl10 Rpl13a Rpl18a Rpl22l1 Rpl34
Rpl36 Rpl9 Rps14 Rps16-ps2 Rps18-ps6 Rps26 Rps29 Rps3a1 Rps4l Saa1 Saa2 Saa4 Sds Scarb1 Sec61g Selenow Serpina1b Serpina1c Serpina6 Sgk2 Slc27a2 Slc38a3 Slc38a4 Slc6a13 Slc7a2
Sod1 Stard10 Stbd1 Suclg1 Tdo2 Timm10 Tm4sf4 Tmem141 Tpt1 Trf Tspan31 Ttc36 Ttpa Ttr Txn1 Txndc5 Ubb-ps Ufc1 Ugt2b36 Upp2 Uqcrc1 Uroc1 Usp2 Vamp8 Vkorc1
Xbp1

Down-regulated or lower (371):
Tmprss6, Hao1, Dbi, Pigr, Acsl1, Mgst1, Creld2, Uqcrc2, Idi1, Dusp6, Ddc, Glul, Gpi1, Gstz1, Psmc4, Mrpl30, Got1, Actg1, Ly6a, Tubb2a, Akr1c14, Decr2, Ces1g, Rps5, Gadd45g,
Elovl5, Zfp36l1, Btg1, Akr1d1, Trp53inp1, Fh1, Dmgdh, Glrx5, Cth, Hsd17b4, Ubqln1, Cox5a, Mpeg1, Cyp8b1, Tmem205, Lgals9, Ces1c, Aldh1a7, Leap2, Rpl39-ps1, Ugt3a2, Cat, Plin2, Gstm2, Fth1,
LOC100048884, Rpl26, Gsta3, Tm7sf2, Scd1, F13b, Atp5f1e, Apoc3, Ifitm3, Eif1, Itih1, Crp, Paox, Ces2e, Agpat2, 1200015M12Rik, Ifit1, Pid1, Pnp, Cyp2c68, Cyp2c29, Amy1, Ca3, C1s1, Fasn,
Ephx2, Apof, Elovl6, Fau, F2, Cyp2j5, Slc2a2, Higd1c, Vtn, Cpeb4, Tab2, Rps28, Dhrs3, Phlda1, Gclc, Aldh9a1, Aadac, Hrg, Rbm7, Nrbf2, Serpina1d, Cald1, Errfi1, Acat2, Upb1,
3930401B19Rik, Clpx, Gpam, Hgfac, Insig2, Ptges3, Pnrc1, Hsp90b1, Gm12191, Slc27a5, Adipor2, Aldh1l1, Arl3, Mdh1, Rpn2, Aldob, Haao, Evi5, Eif4a2, Ero1a, Cnbp, B2m, Wfdc21, Me1, Acsl5,
Mrfap1, Rarres1, Ctsd, Fetub, Hsd3b7, Cdkn1a, GM20253, Mcfd2, Tmt1b, Ndufa3, Pgrmc1, AW112010, Sult1a1, Rdh7, Fga, Cyb5r3, Skp1, Slc10a1, Cd81, Mrpl12, Pdia4, Mocs2, Eno1b, Coq8a, Pon1,
Sec14l2, Rps24, Rnf149, Ctss, Cyp2c54, Mup3, Tat, Ei24, Gamt, Uox, Hgd, AI195470, Tob1, Ccng1, Tars1, Uba52, Kynu, A130040M12Rik, Ndufa1, Slc25a15, Nr0b2, Hebp1, Ppp1r3c, Rps20, Tsc22d1,
Asgr1, Commd3, S100a10, Hamp2, 3000002C10Rik, Pipox, Tuba4a, Slc29a1, Bkgd, Rpl38, Proz, Nfil3, Cyp3a11, Tsc22d3, Apon, Cyp2c50, GM19420, Emc2, Pygl, Rplp0, Apoa5, Angptl3, Aqp8, LOC100503721, Fmo1,
Hspa5, Asl, Pgd, Pebp1, Bckdhb, Calr, LOC100044627, Rpl35a, Bhmt, H6pd, Acss2, Malat1, Ftl1, Ces1d, Bhmt2, Mreg, Etnppl, Pxmp2, Cyp1a2, Cyp2d9, Hbb-b1, Gckr, Ssr3, Ahcy, Ptma,
Psen2, Hsd3b5, Hmgcs2, Adh5, Prdx6, Ces3b, Cd164, Fermt2, Paqr9, BC021614, Spcs2, Pdhb, Gbe1, Ndufa9, Arg1, Ndufb6, Fbp1, Actb, Rpl32, Gnmt, Ndufa13, Cyb5b, GM3601, H2bc4, Mttp,
Igfbp1, Khk, Psmc5, Rps25, Ndufa12, Cyp3a41b, Mbl2, H3f5, Aco2, Otc, Pck1, Fgg, Insig1, Tmem147, Fmo3, Plg, Rps8, Nadk2, Nipsnap1, Aco1, Selenop, Lipa, Sar1b, Akr1c20, Nrn1,
Fah, Gm13430, Ephx1, Serpinc1, Hsd17b2, Samm50, Aldh1a1, Apoc1, Pgk1, Ugp2, Selenok, C4bp, Morf4l2, Nkiras1, Qdpr, G6pc1, Mug1, Hacl1, Serp1, Cyp2f2, Enpep, Ubc, Selenbp1, Cyp2d10, Gstt1,
Sc5d, Rps27a, Acly, Ctsl, Rnf125, Lamp2, Hsd11b1, Prdx3, Sult1d1, Rps27l, Sdf2l1, Cox6c, Manf, Fdps, Ppp1r3b, Trappc8, Hba-a2, Cdo1, Gm3150, 1200016E24RIK, Pcbp1, Apol7c, Bst2, Idh1, Slc35b1,
Elovl3, Cyp4a12a, Adk, Rpl19, Col18a1, Oaf, Tkfc, Gulo, Aldh8a1, Mtarc1, Rplp1, Ghr, Serpina3m, Atp6v0c, Hibadh, Hmgcs1, Lgalsl, Tcp1, Sigmar1, Rgn, Cyp4f14, Pzp2, Atp5pd, Proc, Tkt,
Mlxipl, Pdia3, Tfpi2, Eif3i, Derl2, Thrsp, Aldh6a1, Bhlhe40, Dusp1, MARC2, Pbld1, Rpl36a, Pklr, Iqgap2, Atp5pb, Tomm6, Lactb2, Cd1d1, Reep6, Apol7a, Mat1a

Set: quercetin DB04216 mouse GSE38067 sample 3440
Study: GSE38067
